# tetraethylenepentamine-498

Organism: Homo sapiens
Source: Harmonizome dataset CMAP Signatures of Differentially Expressed Genes for Small Molecules
Set type: small molecule perturbation
Association: gene-small molecule associations by differential expression of gene following small molecule perturbation
Measurement: gene expression by microarray

Increased expression (98):
LGMN, HTR3A, AEN, HLA-F, NRP2, RHAG, DLEC1, DLX4, PCSK7, BCL2L14, SLA, MAST2, APOBEC2, ARHGAP33, NNAT, SIRPA, PI4K2A, PDXK, PADI1, FARP1, USF2, PRELP, CD44, STX2, NCS1,
ADRA2B, GLI2, ENGASE, PLCD1, PRKD3, SEC24D, BICD1, TSPYL2, KCNAB3, GABRR2, SPAM1, PDLIM4, GRIP2, SGCD, RHOH, CER1, EML2, SUPT7L, ADM2, CASP10, MAPT, FOXC1, ATF7, RGSL1, ZNF528,
GLI1, CD207, DPEP1, SPINK5, GSK3A, OR5I1, AGMAT, DAAM1, FLJ11710, LETM1, PON1, TAT, CORT, PRB1, SH3GL3, IL15RA, RAB11B, RREB1, ICAM1, CEP57, STARD5, CPNE7, PML, B3GNT4, KPNB1,
RNF185, TNKS, POU2F2, TMEM53, OLFML3, CYP2D6, ANKRD40, DGCR11, MYOC, IFIT2, PRDM14, PLA2G2A, MYL10, CAV3, B3GALT4, FGFR1, IDH3G, DST, NR4A1, LAMP5, HSPB7, CDH15, SFTPB

Decreased expression (99):
ACAD10 ADIRF AP1G2 BSCL2 BTBD2 C2CD2 CCNP CCR4 CD79A CEACAM4 CENPE CEP131 CHKB CHST12 CLBA1 CLXN CST4 CTDP1 DCPS DDX54 DECR2 DHRS7B DHX8 DPH2 DRP2
DTX2 EMID1 ENTPD6 ERCC2 EVPL EXOC6B F3 FASTKD3 FEM1C FKBP10 FXYD6 GBA1LP GPN3 H3C8 HDHD3 ILKAP JOSD1 KIFAP3 KLK7 LMAN2L LOC100286895 MARK1 MATK MLN MON1B
MT1H NBEAL2 NCAPD3 NCAPH NFKBIL1 NOC4L NOL6 OSGEPL1 OVOL1 P2RX5 PAIP2B PCDHB3 PCOTH PCP4 PCTP PGGHG PGP PIK3C2B PNMA3 PPP1R26 PSMB10 PSME3IP1 PTPRT PWP2 RRP1
SCML1 SDC3 SERPINH1 SIL1 SLC10A3 SLC25A22 SLC4A2 SLC6A3 SLC9A8 SNX6 STAC THBS3 TINAGL1 TMCO6 TMEM127 TMEM187 TP53BP1 TPST2 TRMT2A TSHZ2 USP20 USP39 VPS37B ZBTB24
